# BRD-K90230495

Organism: Homo sapiens
Source: Harmonizome dataset LINCS L1000 CMAP Chemical Perturbation Consensus Signatures
Set type: small molecule perturbation
Association: gene-small molecule associations by differential expression of gene following small molecule perturbation
Measurement: gene expression by L1000 assay

Increased expression (204):
SRM, LOC202181, GNAS, TTLL4, COPS7B, GNG5, RPN2, TUBG1, CSH1, SNRPA, AAMP, PACC1, SNRPF, ADISSP, RAC2, PRDX6, RPLP2, NUTF2, P4HB, ATP5F1D, GSK3A, RAB3B, OXA1L, ATP5F1B, MBOAT7,
EIF5A, ANXA5, SHMT1, PNOC, FUT7, RHO, TRAM2, SPTBN5, CDR2L, SPARC, COPG1, CD27, ITPRID2, INCENP, ZFAND3, IRF8, HIF3A, GLUD2, AP2S1, MCM10, RAB5C, ZNF385D, PSMD1, THAP4, PDZK1,
SNRNP40, UCP1, MOCS3, COPA, UBE2S, KDELR1, MCAM, HSPB1, STT3A, ITGA6, USP13, CCT2, CDT1, HNRNPL, TOP1, DNM2, CUBN, LARP1, ATP1A1, SHC1, NME1, SIRT6, GDF9, ABLIM3, POLD1,
TLN1, CACNA1C, AKT2, CCND3, ADIPOR2, CD101, RPS20, PRMT5, TCOF1, MYBL2, TOMM40, DIDO1, MFNG, PRCC, ARHGDIA, SERTAD2, ANAPC1, PCNT, PGC, NDUFA7, MLEC, CCT3, ASAP1, HBS1L, MDH2,
EYA3, PDE6A, ATP13A2, TMED9, HSP90AB1, HMGA1, ARMC7, MRPS12, GART, FKBP5, TPP2, PPM1G, SIGMAR1, RPL8, TRIM46, RGR, SLC16A1, GIGYF2, EFCC1, FASN, UBAP2L, CA2, BAK1, REEP2, UBE2G2,
ATP5PD, SMG5, TNRC6B, SH2B3, TNFRSF10D, CCT8, FAU, CALB2, PSMF1, LRRC59, ISOC2, CASR, NPBWR2, MYH9, HK1, NUP98, CKAP5, NELFCD, SIX6, NTSR2, BOP1, IFI27, CDC6, CAPN6, CHRNE,
MYO1C, CSNK2B, RNF114, PPP5C, SLC6A12, HSF1, PKMYT1, NUCLEOLIN, C1QBP, SEZ6L2, PCBP1, AMBRA1, CAMK2G, PDCD11, IMMT, COTL1, NUP160, PLA2G2F, RPL18, DRD5, ITGB5, CRHBP, TUFM, FANCC, RACK1,
MTA2, CALR, NPM1, SELL, SLC6A13, SAMHD1, IFI44L, CFAP298, PLPPR2, CHD1L, MYH15, CNTN6, NT5DC2, TOMM22, BLTP2, GCN1, RASGRP3, MRPL23, DNAAF5, VASP, BHMT, NOLC1, GNB3, TUBB2A, N4BP3,
SLC17A3, SRSF10, ILF2, MIEF1

Decreased expression (173):
SOD2, CXCL2, CX3CL1, PDCL, COX11, LYRM1, ARHGAP5, AGA, PRPS2, IL6, S100A13, MRTFB, VAMP4, TWF1, ZNF785, LMF1, PPIE, CREBL2, NACA4P, SNAPC1, ECT2, NXT2, KLHL2, RAB33A, PAEP,
SUPT7L, ANGPTL2, MED7, KATNBL1, OFD1, DCUN1D1, ENC1, LGALS8, ULK2, CXCL3, GNG10, METTL18, CXCL8, USP46, CXCL5, TMX4, ZFYVE16, PDE1A, RAB28, VPS26A, HPS4, SPAST, GALNT1, PPP2R3C, SSX1,
ZNF410, ZNF84, PYROXD1, BEGAIN, ZNF200, NAB1, TTC28, ZFP37, MDK, MEAF6, TASP1, EIF4E, SLC11A2, NCALD, SRPK2, PPP2R5C, TRMT5, TGFB3, NGLY1, VPS13C, IL7, TCEAL1, MED21, SLC38A6, CRIPT,
WTAP, AKAP10, RNF170, EFNB3, ENOX2, FPR1, SPATA6, ZCCHC10, IRAK4, TMEM106B, G3BP2, HIF1A, LARP6, HFE, KLHL27, DYNC1I1, FBLN1, STAG3L4, GOLT1B, EXOG, MOCOS, HCCS, MANSC1, SPATA7, TMEM184C,
OCA2, SCAPER, DIO3, ZWINT, NUP54, PRKACG, FAM50B, LY75, HMGN4, TREM1, GMFB, LIPT1, QTMAN, RACGAP1, CRTAP, COMMD8, TNFRSF14, UBE2D1, DPY19L4, COX7A1, WFDC1, RNF13, PPP3CB, IL1R1, ZNF117,
CXCL1, OXSR1, ZNF443, RHOQ, CEP63, COL14A1, DERL2, ALG13, KRABD4, DNALI1, EN2, PROX1, LPAR2, AAGAB, ANGEL2, TNFRSF9, SNW1, SOS2, VEZF1, GEMIN8, ZNF764, STAT4, ENTPD4, ITGA9, ADD3,
TRAPPC2, PJA1, PDGFRA, ARB2A, LPAR1, NID2, SLC10A3, AP1AR, PKDREJ, TRPC1, SHB, TMEM267, METTL9, TVP23B, C1R, OARD1, LAMTOR3, SPX, ZNF292, HMGN3, CCNB2, FMR1, NCKAP1
